MGS691 Murine age2mo heart Cmah KO v WT GSE16438
Mus musculus, Enrichr library SysMyo Muscle Gene Sets

Study: GSE16438
Set type: genes differentially expressed in disease samples or models against controls
Resource: http://sys-myo.rhcloud.com/

Up-regulated or higher (160):
Slpi, Vps18, Rwdd3, Smarcal1, Acot11, Il33, Cabin1, Cd3g, Igkv15-103, Jchain, Ankrd24, Fdft1, Ccnq, Chac1, Tcea2, Fcor, Hcst, Igkv12-46, Cbln1, Gnai1, Parp4, Slc36a2, Dusp26, Irf4, Dnajc17,
Adgrb2, Apom, Pigt, Iglv1, Otop1, Snx15, Smim48, RP23-205F19.4, Arxes1, Iglc1, Scn10a, 1700007L15Rik, Slc38a3, Ppp1r1b, Saxo4, 2700012I20Rik, Tkt, Tnfrsf13c, Zfp94, C1qtnf2, Phlda3, Gm15247x, Rpap1, Bnc2, Nol10,
Adrb2, Myl9, Numa1, Sema4d, Ccn3, Pck1, Slc38a6, Gm11827, Pxylp1, Eif3b, Smarcc2, Prkar2b, Actg2, Acvr1c, Mctp1, Rnf135, Txnrd2, Setdb2, Pdcd7, Arrdc2, Elovl6, Gm43653, Ucp1, Slc27a2, Susd5,
A930012O16Rik, Ces1f, Nfe2l1, Ift70a2, Klf13, Npc1, Nploc4, Itga7, Cfd, 2810414N06Rik, Rcl1, Pnkp, Fn3krp, Abca2, Polr1a, 6230400D17Rik, Ttc38, Slc27a4, Pole, Dpp9, Nlrx1, Cercam, Slc4a2, Dnajc6, Igkv6-15,
Cd69, Slc51b, Tmem45b, Cidec, Gm15743, Acta2, Apobec3, Defb15, Cilp2, Adipoq, Nkain4, Catsperz, Lingo1, Orai3, BC030343, Rab3b, Clptm1, Dtnbp1, Ms4a1, Glg1, Mgst2, Ighg3, Dnaaf5, Upf1, Nup133,
Fgfrl1, Pdzrn4, Lrwd1, Syp, 4933417C20Rik, Adcy3, Tnni1, Ltc4s, Gkn3, Cd2, Rac2, Med9os, Cd209d, Glb1, Gm11346, Ddx27, Tceanc2, Clybl, Fzd3, Zfp696, Psme3ip1, Slc24a3, Tango6, Cadm4, Tmem232,
Adtrp, Bloc1s5, Rpusd4, Znrf3, Gss, Kcnmb1, Rfx8, Lgr6, Lipe, Lef1
